BRD-K73841784
Homo sapiens, Harmonizome dataset LINCS L1000 CMAP Chemical Perturbation Consensus Signatures

Set type: small molecule perturbation
Association: gene-small molecule associations by differential expression of gene following small molecule perturbation
Measurement: gene expression by L1000 assay

Increased expression (220):
ZNF136, GABRA1, COX16, LYRM9, RWDD2B, GTPBP8, STAG3L4, C12orf43, SASH3, AKIP1, QRSL1, TMEM106B, CDKN3, CCL20, CIRBP, SMG1, AOX1, ALDH3A2, BIRC5, SRPRB, NUAK1, HPRT1, DHPS, DECR1, ITGA1,
ENC1, GMNN, TAGLN, EDNRA, PDSS2, RBM3, WTAP, CCNB1IP1, GMFB, ZNF669, CST8, FASTKD3, HNMT, MED6, GOLT1B, COMMD8, GINS2, GEMIN8, FZD1, ICOS, CD58, KRT23, TNP1, LINC00667, NOX4,
IFT22, G0S2, SPIDR, UBE2NL, PMS2P5, NUDT15, CCDC90B, DLEU1, DMAC2L, COX7A1, SOD2, RB1, PLEK2, SPATS2, MAB21L1, KLF5, SCN2A, ERO1A, CXCL3, NIP7, UBE2W, CXCL2, STX8, MIR124-1HG, CLEC7A,
GRIN1, CARTPT, NTAQ1, LSM6, RENBP, KRAS, ATPAF2, LCN2, ANAPC15, TNFRSF9, DNAJC24, GLB1L, RMDN1, TRIAP1, KLHDC2, LRRC37A3, NDUFA9, COX11, ZC2HC1A, PTBP2, PRKAA1, C1orf174, NSL1, LRRC40, GYG1,
COQ3, TRIM13, FPGS, DCAF16, RGN, TIMM9, F2R, PDCL, CDH18, RBFOX1, FGGY, LYRM4, AAK1, MEGF9, MACROD1, NIPSNAP1, CHMP1B, C1D, DNAJC15, AGBL5, PMCH, AIMP1, IL1B, EPHA1, TIPIN,
AZI2, LST1, ACTA2, HESX1, CYP20A1, RPH3A, ABHD11, NUP62, YBX2, CAMK1, KRABD4, CRTAM, SUPT3H, PDLIM3, AKAP10, TFAM, ATP7B, GABRG2, POLR1D, BCL2A1, BMAL1, SOCS7, MILR1, TAF11, TNF,
MRPL52, LPAR6, ZNF155, DDX6, PSMC6, SP4, ZNF226, CEP15, RAD51D, MLX, OSGEP, NXT1, DCPS, MGMT, CCL21, EIF4E, PINLYP, SLC25A30, CEACAM5, MRPL44, ATP5PO, PCLO, GRM1, SIKE1, PNPLA4,
BCL2L1, SURF1, CEL, SIRT5, MYT1L, ANG, FBXO40, TIPRL, NME6, TAGLN3, B4GAT1, THAP4, SNAP91, ZSCAN12, CDR1, PIAS2, CDKAL1, ZFP64, NHLH2, HSP90B2P, TP53, ACSL4, SETMAR, CPS1, RAB8B,
ATG7, GSTT1, ERH, LAMC2, SPI1, COL10A1, ZFPM2, GET3, DEDD, NUP54, LIN7C, OBI1, CXCL8, CMPK1, ZFAND1, ARHGEF3, GINS1, EMC6, THAP1, MYL12A

Decreased expression (216):
CDK2, AFF1, JAK1, THOC2, ZNF609, IQGAP1, EPRS1, ZC3H7B, IK, PDE8A, EDRF1, WNK1, ICMT, ZC3HAV1, MTM1, AOC2, PLCE1, AHNAK, PER3, ARHGAP17, ZFAND5, EIF5B, SNTB2, ZNF671, AP3B1,
KIF13B, ARHGAP32, GUCA2A, CTSZ, IGF2R, BTAF1, MIEF1, TRAM2, DCTD, NFX1, PDCD11, AQR, PARP4, SH3BP5, ATP5F1B, NPHP4, LRRFIP1, ARL4C, EIF6, ITGB1, GNRH1, LYST, FNDC3B, SCTR, BAHD1,
HLA-DQA1, ENTREP3, ABCD4, SPTBN5, TMEM131, TMEM109, HSD17B4, CNOT1, AQP8, SEC23IP, WWC3, IL13RA1, SLTM, DNAI4, TRIP12, EFNA1, CAB39, ERCC5, ZZEF1, RXRG, MYO9A, UBE2A, TESK2, TTC21B, PDPK1,
HLA-B, MCM3AP, HSPB1, SNX1, POGK, APP, PRDM4, ACSM3, MYOF, TCF20, UBR4, VCP, SLC20A2, LRRN2, MAPK1, SMARCA2, RACK1, USP12P1, PTBP1, UNC93A, MARK3, DHX9, ZFAND3, AP3D1, DNAH9,
SPTLC2, TAP2, RPS2, EP400, ZFC3H1, ARHGEF18, TTC17, PDIA5, CHIA, LARP4B, TNPO3, RBBP6, IMPDH1, AHSA1, BARX1, NUCLEOLIN, TRIP11, SH2B3, TRAF3IP3, MOGS, RGP1, NEMP1, APC, KDM4C, MC5R,
ATP2C1, SLC46A3, ZBTB39, MAFG, KHDC4, PTPRR, PDXDC1, MAN2A1, FAM120A, LILRB5, GUCA2B, TMBIM6, DDB1, GNAQ, UPF2, PTPN13, AGBL2, ZNF395, FAM20B, MLXIP, TCERG1, ANKS1B, CUX1, DNMBP, MKNK2,
ZBTB40, PSIP1, CAPN2, CERS2, CASK, AJAP1, MAPK14, CRAT, ME2, COPB2, HSPA4, SON, IFNA17, MVB12B, MBOAT7, CCDC33, NFIC, LOXL3, ELOA, CDH4, SMARCC2, ALDH18A1, VCL, TRAPPC10, DRD3,
RRP1B, FKBP15, SOX2, C2orf68, PCBP1, FBXL7, BAG3, PGF, ZRSR2, XCR1, RAB3GAP1, TUBBP5, RAB3GAP2, XPC, WNT5B, OPTN, GSPT1, PSMD1, NIBAN1, HNRNPA1, ARHGAP19, CCND3, VPS13D, TJP1, HDAC3,
AGO2, SEC63, USP9X, AMHR2, ZNF281, GNG12, HSP90B1, MBTPS1, BMS1, HK1, HSP90AA1, ZNF510, TASOR2, ZMIZ1, DYNC1H1, BCL2L13
